Organism: Homo sapiens
Source: Enrichr library LINCS L1000 Chem Pert
Set type: genes differentially expressed after treatment with a drug or compound
Resource: https://clue.io/

Up-regulated or higher (224):
PRCP, STIMATE, C11orf71, APMAP, ISYNA1, ABCF3, ANKRA2, PAX8, RAD50, SYNGR3, GRM1, ANO2, NOX4, CA12, DPP3, EDDM3B, GRN, HLA-DMA, MBOAT7, ABCA5, ASB4, CD81, ASIC2, REEP4, CADM4,
DTL, CNMD, HHEX, FBXO41, CHRNG, PLCE1, CDC45, DCAF11, DPYSL4, TIMCC, ATG9A, RHOV, ADH5, B9D2, CLN5, BMP10, DCK, HLTF, CCND1, KLF3-AS1, DSCR4, PTK2B, CDKN1C, BICD2, PTPRF,
LONP2, ATXN10, ADCYAP1, KIF2C, APBA1, ADRA1A, NKAPD1, TANK, AIRIM, CLEC16A, PKP3, DHRS2, EPOR, NOTCH1, GHRHR, LSM14A, CDC14B, CAV2, PTGDR, TLR5, TMEM97, CDH15, EDA2R, CLCN7, AK2,
LYRM1, PTPN22, BUB1, CDC25B, CTRB2, LMO4, HLA-DRB4, CLEC4A, BBIP1, CASP6, AMACR, EFCAB11, SIRT3, CLN3, IL4R, SEC63, FBL, RAP1GAP, REX1BD, BMP3, BCL10, ADAMTS8, HBB, EHD1, WSB2,
EDEM3, CCDC59, RREB1, CETN1, EIF5A, SLC2A6, CPN2, EIF4G3, ABCA1, IQGAP1, JPT2, NRF1, ADAM11, HTR5A, GTF2E2, CACNA1D, ANKRD12, ERLIN1, TCP11L1, HCG4B, RPA1, ENPP1, PSMB8, COX7C, PDGFRA,
EPAS1, RGS5, CFH, FLJ42627, SKIC2, CEBPD, FAIM, WNT7A, SLC14A2, GLRA3, APOA1, HCRT, GAPDH, SOX11, ATP2B1, DMWD, CXCL11, FAM135A, HSF4, ABCA4, APOE, DYNC1LI1, GNB5, FNDC11, TMEM230,
FAM53C, DYRK2, PDE4DIP, CALU, HNRNPA3, CEP97, PMM2, TMCC1, NPEPL1, EMC7, HIGD2A, C1orf35, CCDC92, PAX4, MPC2, ATP5MJ, PTN, NPY, SCCPDH, KYAT3, CUL9, CDK5R1, PKLR, PLSCR3, CORO1A,
GHR, DAG1, EP300, DPM2, CHUK, CLDN15, ARID1A, CDH10, CCHCR1, APPBP2, CLDN7, BCKDK, PPP2R5B, ZC3H7B, CCKAR, IGFBP1, AHNAK, CCDC25, ABCB4, ARIH1, MBNL2, SPAG7, ARHGAP33, APEH, HEMK1,
CCNA2, CRBN, CD40, BTN3A2, HLF, ADCY2, CLEC7A, NQO2, AASS, CACNA1I, ABCA6, CDHR1, CYP51A1, GPATCH8, SORBS3, AP3S2, HIGD1B, DFFB, DNAH6, TP53, ALDOB, LOXL1, ESD, CREB3L1

Down-regulated or lower (142):
ABCE1, ACLY, ACOT9, ADI1, AGFG1, AGGF1, AGPAT5, AKAP10, AKR7A3, AKTIP, ALDOA, AMD1, AMH, ANKRD34C, ANKRD36BP2, ANXA2P3, APAF1, APOBEC3A, ARPC5, ASAP3, ASTN1, ATF5, ATP2A3, ATP2C1, ATP6V1D,
ATP6V1F, ATP7A, ATP8B2, AURKA, BBLN, BCAP29, BCAS3, BCAT1, BCKDHB, BDH1, BMAL1, CABIN1, CACNG1, CALM3, CAPNS1, CAPRIN2, CASP3, CCDC144A, CD164, CD24, CDC16, CDC27, CDKN1A, CES1, CHST3,
CMPK1, CNOT3, CNOT4, COASY, COMMD8, COPB2, CPNE3, CSGALNACT2, CSTF1, CYP1A2, DCAF6, DUSP3, EED, EFCAB14, EFNB3, EID1, ETF1, FCGR2C, FGF14, FGFR2, FKBP4, FOLH1, GABRG2, GAL, GFI1B,
GNA11, GNB1, GTF2E1, GUCY1A2, HAUS7, HMBS, ICA1, IDH3G, IFI44L, IKBKE, IL1R1, INF2, ING1, INO80B, INPP5B, INTS3, IRF5, ITCH, ITGB4, JADE2, KAZALD1, KCND3, KCNK15, KCTD14, KDSR,
KIFBP, KIT, KRT31, LILRB3, LINC00652, LRIT1, LSR, MOCS2, NALF2, NFIB, NR0B1, NR0B2, NRCAM, OR7A5, OR7E19P, OSBPL7, PAICS, PGGT1B, PLS1, PRKACA, PSME1, PSMG1, PTK2, RACK1, RASA1,
RECK, SLF2, SMNDC1, SPICE1, SPTAN1, STK25, STK38, TBC1D16, TBX10, TEDC2, TMEM242, TSLIG2, UBE3B, UBE3C, YRDC, YWHAH-AS1, ZMYM2

Gene set: CPC010 VCAP 24H-BRD-K92317137-10.0
